Organism: Homo sapiens
Source: Enrichr library L1000 Kinase and GPCR Perturbations
Set type: genes differentially expressed after knockdown, knockout, mutation or overexpression of the named gene
Resource: https://clue.io/

Up-regulated or higher (300):
ABCC9, ADAM19, ADAM22, ADAMTS20, ADCK2, ADGB, AGAP2, ALX3, AMN, ANKH, ANKMY1, AP4E1, APC2, APOBR, ARHGEF26, ARIH2, ARK2N, ASIC4, ASMT, ATP2B3, ATXN3L, BEST2, BMP8A, BRDT, BTC,
BTNL3, C10orf95, C5AR2, CA1, CALM2, CAMKK2, CARD9, CCAR2, CCDC134, CCDC33, CCDC81, CCKAR, CCR4, CCT8L2, CDKN2D, CDX4, CFAP410, CFAP43, CFAP46, CHAT, CISD1, CLTC, CMA1, CMKLR2, CNGB3,
CORO7, COX10, COX4I1, CPEB3, CPLANE2, CR1, CRACDL, CTAGE11P, CTDNEP1, CTPS1, CTSL, CYP2A7P1, DDX4, DEPDC5, DERL1, DGKE, DGKQ, DLX4, DNAAF8, DNAH7, DNAI2, DNAJB12, DOC2B, DOK3, DPF1,
DRD3, DSCR4, DYRK1A, E2F1, EFNA2, EFNA5, EIF1, EIF2B1, EIF4A1, ELK4, EPN2, ESRRA, FBXL6, FBXO41, FCGR1A, FGF8, FLG, FLJ13224, FOXE3, FOXL1, GABRR1, GATA2, GIT2, GJC1, GLP1R,
GMEB2, GNGT1, GNRH1, GPATCH8, GPR12, GPR50, GPRIN2, GRIP1, GSG1, H2BC15, H4C7, HCRT, HCRTR1, HES2, HIC1, HK3, HMHB1, HOXD12, HTR5A, HTR7P1, HUS1, HYAL4, HYDIN, IBA57, IFT56,
IL3, IL4, IL5, INCENP, INPP1, INSL5, INSRR, KANSL3, KCNC4, KCNE1, KCNH4, KCNK13, KCNQ2, KCNV2, KCTD2, KLHL1, KLK14, KLK15, KRT19P2, KRT36, KRT37, KRTAP1-3, LILRA5, LILRA6, LILRB1,
LINC00328, LINC01558, LMAN1L, LMX1B, LOC100093698, LOC400084, LOC57399, LRP2BP, LRRN2, LZTS1, MAGEC2, MAPK7, MAPKAPK5, MBL1P, MC3R, MDH2, MED25, MIP, MLX, MMP17, MOGAT2, MOS, MRPS7, MSH4, MTNR1A,
MUSK, NCKIPSD, NENF, NEU3, NEUROD4, NKIRAS2, NKX2-5, NME8, NMUR1, NUMB, OR2B6, OR2J3, OR52A1, OSBP2, P2RY2, PAX8, PCBD1, PCDHB17P, PHLDB1, PIGL, PIGQ, PKD2L2, PLAAT2, PLEKHH3, POLR3D,
POPDC2, PP14571, PPIA, PPIAL4A, PPP2R5B, PRDM9, PSMD9, PTPN1, PYGO1, PYY, RAD52, RBM38, RBMXL2, RERE, RGS14, RHO, RIBC2, RIF1, RNF10, RNF123, RNF208, RNF32, RNF40, RPH3AL, RPL37,
RPL6, RPLP0, RPS24, RPS3, RPS6, RXFP3, S100A5, SARDH, SCN2B, SCN7A, SDHD, SEC14L3, SEC14L4, SGMS1, SGPL1, SIGLEC7, SLC18A3, SLC25A42, SLC30A4, SLC30A5, SLC9A5, SMG5, SMG7-AS1, SNAPC5, SPI1,
SSX5, STMN3, SULT1A2, SYT5, TAF11, TAF5L, TBC1D22B, TBX1, TECTA, TEKT2, TEX13A, TEX28, THAP3, TLL2, TLX2, TNFSF18, TNP2, TNPO2, TRABD, TRAFD1, TRPM1, TRPM6, TSGA10, TTC21B, TTLL3,
TULP1, UBE2D1, UBIAD1, UCP3, UNC5C, URB1, USP2, VAX2, VENTX, VPS53, WNT1, WNT3, ZBBX, ZBTB33, ZBTB48, ZBTB7C, ZFTRAF1, ZMYND10, ZNF250, ZNF391, ZNF460, ZNF549, ZNF614, ZNF696, ZPR1P1

Down-regulated or lower (299):
ABCA7, ABCC8, ACOX3, ADAM28, ADAM5, ADAMTS6, ADAMTS8, ADAMTSL4, AGFG1, AKIRIN2-AS1, ALDOAP2, APAF1, APBB1, ARID3A, ATF6, ATF7, ATG10, ATP5ME, ATP8B2, BCKDHB, BRS3, BTBD7, C14ORF56, C6orf15, CACNA1I,
CBL, CCNC, CDC14A, CDC25B, CDH9, CDK5R2, CDO1, CEP250, CEP43, CERNA1, CHRM2, CHRNA10, CIB2, CLEC4E, COLEC10, COQ8B, COTL1, CPNE3, CRBN, CRISP1, CSNK1A1, CSTPP1, CYLD, DAB1, DBP,
DCAF4, DCC, DDIT4, DGCR11, DHX15, DIAPH2-AS1, DLG5, DMC1, DPY19L1, DYM, EDA, EDDM3A, ELSPBP1, EPCIP, EPHB3, EPS15, ERVMER34-1, EXTL3, FAABTP, FAM114A2, FAM169A, FAM182B, FASLG, FASTKD2, FBXO22,
FCN2, FDFT1, FER1L4, FGF20, FKBP3, FLJ11292, FLJ11710, FSTL4, G3BP1, GABRQ, GALE, GATB, GCC2, GFOD3P, GNAI3, GNL3L, GP2, GPR85, GSN-AS1, GSTCD, H2AC4, HABP4, HAO1, HIF1A, HNRNPH1,
HS3ST1, HS3ST3B1, HTR7, HTT, IER3, IFNA17, IFNA21, IGH, IL12A, IL1A, ILK, INPP5B, ITIH1, IZUMO4, KCNA10, KCNJ10, KCNJ6, KHDC4, KIAA0087, KIAA0586, KLHL29, KMT2A, KRR1, KRTAP2-4, LARP7,
LFNG, LINC00474, LINC01963, LOC100272228, LOC647070, LOC729164, LPGAT1, LRPAP1, LSM4, LSS, MASP1, MED16, MED18, METTL13, MFAP3L, MIA2, MMP26, MRPS16, MSI1, MSX2, MTRF1L, MUTYH, MXD4, MYL9, NACA,
NCBP1, NDUFA2, NDUFAF5, NDUFB11, NEK1, NELFA, NEUROD2, NOP14, NPAT, NPY2R, NR2E1, NR6A1, NRCAM, NUP188, NUP43, NUP54, OBP2A, ONECUT1, OR10H2, OR10H3, OR1E1, OR1F2P, OR3A1, OR3A2, OR3A3,
OR7A17, PCDHGA3, PCDHGA8, PCDHGC3, PCGF3, PCNA, PCNP, PCYT1B, PDCD2, PDK3, PEX11B, PHF3, PIK3R4, PKDREJ, POGZ, POMT2, PON1, PPARD, PPP4R4, PRKACG, PRKN, PRODH2, PRORP, PRSS23, PRX,
PSMB1, PSMB4, PSMD5, PTCH2, PTGS2, QTMAN, RASSF8, RBFA, REPS1, RGS12, RGS6, RGSL1, RMC1, RNF146, RPL21, RPL24, RPL32, RPL35A, RPL9, RPS10, RPS14, RPS15A, RPS27, RPS7, RREB1,
RRH, RWDD1, SBSPON, SCAND2P, SCN10A, SCN11A, SCN5A, SEC14L5, SEL1L, SEZ6L, SFRP5, SGSM2, SHCBP1L, SIK2, SLC24A2, SLC2A4, SLC5A12, SLC66A3, SLC6A7, SLC9A3, SLCO1A2, SLIRP, SOX2, SPATA31C2, SPCS3,
SPINT3, SQSTM1, SREBF2, SSH3, SSTR1, STX7, SUGP1, SURF1, SYPL1, TACR1, TADA2A, TAF9B, TAS2R4, TBX6, TCF7, TIA1, TMED10, TMEM8B, TMOD2, TNNI3K, TOP2A, TP63, TRD, TRIM33, TRIO,
TRMT9B, TRPV5, TTLL5, TUBB1, TULP2, TXK, UBC, ULK4, USP27X, VPS72, WDR59, WRNIP1, ZC3H7B, ZMYM2, ZNF154, ZNF221, ZNF277, ZNF345, ZNF35, ZNF358, ZNF536, ZNF671, ZNF767P, ZSWIM1

Set: ROCK2 knockdown 96h A375
